# Lomustine-8.75 mg/kg in Corn Oil-Rat-Spleen-5d

Organism: Rattus norvegicus
Source: Enrichr library DrugMatrix
Set type: genes differentially expressed in rat or human cells and tissues after a compound
Resource: https://ntp.niehs.nih.gov/drugmatrix/

Up-regulated or higher (271):
Abcc1, Abi1, Abi3bp, Acaa2, Acp2, Acp5, Acyp1, Aif1, Aldh3a2, Ankmy2, Ap1s2, Arap1, Arhgap27, Arl2bp, Arrb2, Atg12, Atp1b1, Atp1b3, Atp2b1, Atp6ap2, Bri3, Btbd1, C1h19orf12, C1qa, C1qb,
C1qc, Cav1, Ccl6, Ccnt2, Cd302, Cd36, Cd53, Cd63, Cdc42, Cdk19, Cept1, Cert1, Clcn1, Clec4a3, Clic2, Clp1, Cnp, Cnpy3, Col4a1, Colec12, Copa, Cp, Creld2, Ctla2a, Ctsf,
Ctss, Ctsz, Cxcl11, Cxcl9, Cxxc5, Ddi2, Ddx42, Ddx50, Dlc1, Dmac1, Dnase1l3, Dnpep, Dock8, Dram2, Dusp7, Dynll1, Ei24, Etnk1, F5, Fat4, Fbh1, Fbln5, Fcgr1a, Fcgr3a, Fcgrt,
Fcna, Fermt3, Fkbp11, Fkbp1a, Flna, Fos, Fth1, Ggh, Glul, Gpnmb, Gpsm3, Gsta2, Gstm1, Gstp1, Gstt3, Gusb, Hbs1l, Hck, Herpud1, Hip1, Hmgn3, Hmox1, Hnrnpa1, Hprt1, Hspa5,
Ibsp, Ifngr1, Il16, Il2rg, Inpp5b, Ints13, Irf2bpl, Itgb2, Itm2c, Ivns1abp, Jak3, Jchain, Kcna2, Kdelr1, Klf7, Pnp, Lamp2, Laptm4b, Laptm5, Lck, Ldhal1, LOC100910973, LOC120101643, Lrp1, Lrp6,
Lrpap1, Lsp1, Ltbp4, Lypla1, Maf, Map3k12, Marcks, Mgp, Mknk1, Mpc1, Mpnd, Mrfap1, Msl2, Mtdh, Mxd4, Myh9, Ncoa1, Ndufb11, Ndufs7, Nedd4, Nlrp6, Notch2, Npc2, Nr1h3, Nr2f2,
Nup88, Nus1, Ostf1, P4hb, Pabir1, Pan3, Pdgfrb, Pdia3, Pdia4, Pfdn5, Pgk1, Phlda3, Pik3cd, Pilrb2l2, Pip4k2a, Pitpnb, Plac8, Plcg1, Plin3, Plpp3, Pnpla2, Pnrc2, Polr2g, Pon2, Ppp1r9b,
Ppp2r1b, Psmd11, Psmd3, Psme1, Ptcd3, Ptprc, Ptpro, Pttg1ip, Pyroxd2, Rack1, Rbm3, Rere, Rexo4, Rhog, Rnase4, Rnf5, Rnpep, Rpl10a, Rpl23, Rps19, Rps20, Rps6, Rrp7a, RT1-Da, RT1-DMa,
Rtn1, Scn7a, Sdf2l1, Sec11c, Sec23b, Selenop, Sema6a, Septin4, Serf2, Serp1, Serpinb9, Sf3b2, Sft2d1, Sh3bgrl3, Shisa5, Skap2, Slc40a1, Slc48a1, Slc66a3, Slco2b1, Slpi, Smpd1, Snx5, Xdh, Sp110,
Sparc, Spcs3, Spic, Sptbn1, Srm, Srsf5, Ssr2, Stap1, Stip1, Stt3b, Sub1, Tceal9, Tcf4, Tcf7, Tgfbr1, Thada, Tln1, Tmed10, Tmed9, Tmem176a, Tmem50a, Tmem51, Tmem65, Tmem97, Tmt1a,
Tns1, Tpp1, Trex1, Trim5, Tspan3, Ttyh3, Tuba1b, Txn1, Txnip, Tyrobp, Ubl3, Vcam1, Vdac2, Vegfa, Vps25, Vps29, Vps51, Vsir, Wipf1, Zcchc7, Zfp36

Down-regulated or lower (329):
Cfap20, Foxa3, Ybx3, Araf, Morc3, Eif2s2, Akr1a1, Shmt2, Lyl1, Fbl, Copb2, RGD1565157, Hk1, Cdca4, Ppm1f, Nfkb1, Psma2, Smad5, Creg1, Psmd13, Nfe2, H2ax, Lsm3, Prc1, Dnajc9,
Gtf2h5, Vipr1, Mag, Pfdn1, Cfl1, Urod, Cstb, Rps5, Dut, Trak2, Rps17, Smap2, Zfand6, Wdr1, Gata1, Fam89b, Rps10, Psmb3, Mrps35, Hmbs, Zc3h15-ps3, Rbm10, Xpo7, Inhbe, Cnot8,
Bloc1s2, Ndufb8, Ccdc80, Lcp1, Atad2, Pecr, Xpo1, Rfc3, Stradb, Cdk1, Alas2, Wapl, Tsc22d1, Tnf, Kti12, Kars1, Clns1a, Rps3a, Casp2, Pkib, Cdr2, Hmga2, Skic8, Gadd45a, Usp7,
Hemgn, Tubb4b, Exoc3l4, Calm3, Sod1, Mgat3, LOC120102456, Ptpn18, Tcp11l2, RGD1564906, Atp5mc1, Bin1, Lig1, Capn15, Tbca, Bpgm, Mrpl9, Rpl12, Lgals3bp, Hmgn1, Fcmr, Ccr5, Msh2, Eef1e1, Gatad2b,
Ciao2a, Rai14, Anp32e, Ifrd2, Psmc4, Memo1, Fn3k, Sfpq, Lsm14a, Nubp1, Trir, Minpp1, Eif4e2, Mmp2, Pck2, Ptpn6, Kel, Rhoc, Gdi2, Rpsa, Unc50, Cib1, Ndufa3, Asns, Ncbp1,
Fam117a, Cotl1, Stmn1, Isca2, Lrba, Rpl10, Chst10, Rsad2, Tpt1, Snrpb, Snx3, Katnbl1, Rps8, Abtb1, Prdx2, Ca2, Ewsr1, Lgals1, Timm10, Prph, Cnot2, Nedd4l, Ybx1, Asxl1, Tardbp,
Cxcl12, Lamtor2, Pcbp1, Ptp4a3, Dusp2, Uba2, Abcb10, Psma5, Ppp1ca, Cdk11bl1, Mkrn1, Coa5, Psmc2, Rps15, Kcnn4, Bach1, Carhsp1, Dhrs11, Nlgn2, Blk, Mpst, Mrpl53, Cndp1, Psmb9, Rps7-ps20,
Farsb, Hnrnpm, Cnn2, Tmem14c, Trnt1, Hdac1, Popdc2, Alad, Churc1, Kifc1, Rpl13a, Psmb7, Bola3, Cyb561a3, Orm1, Mthfd2, Stmp1, Faap24, Hmgb1, Nap1l4, Gypc, Med30, Fech, Hipk1, Cpeb4,
Ptpn7, Mpp1, Cox7b, Slc4a1, Tagln2, Haus4, Kmt2b, Nop53, Rpl6, Fam120a, Slc16a1, Spon2, Rpl32, Tmem223, Gldc, Cks2, Banf1, Pts, Alpk3, Ccni, Pcna, Zfp36l2, S100a9, Pgap6, Rpl35a,
Vim, Scn4a, Papss1, Atp5f1d, S100b, Btg2, RGD1563521, Abhd8, Pkd2, Btf3, Mgmt, Eif4a1, Rrm1, Nptxr, Acta2, Dapk1, Tcof1, Dohh, Ptpa, Pgam1, C1h9orf40, Tmcc2, Adra1b, Tfrc, Atp5f1c,
Il1b, Septin2, Anapc11, Psmb4, Bcas2, Ypel4, Pklr, Tln2, Adora3, Akt2, Cenpt, Top1, Ppp4r3a, Prf1, Psme4, Mybl2, Med1, Hmgb2, Serpini2, Racgap1, Slk, Prg2, Clta, Amfr, Khk,
Cyp1a1, Tfam, Glod5, Tacr1, Dek, Rbbp7, Ran, Usp2, Dpf1, Atp6v1c1, Gclm, Lage3, Rarres2, Ccna2, Gda, Prpsap2, Mrps5, Cyb5a, Canx, Eef1g, H2az2, Pld2, Mrto4, Tacc3, Ywhah,
Ndufb5, Eef1b2, Isca1, Rps11, Ncapd2, Dhrs1, Cbll1, Hrg, Cd37, Cdc5l, Asic3, Mmp14, Emb, Baat, Rpl39, S100a4, Cdv3l1, Cdca8, Eif2s1, Stx1b, Lyz2, Smco4, Cd74, Atp6v0b, Limd2,
Mki67, Mgat1, Anapc2, Nxt1
